# CPC006 NCIH1694 6H-BRD-K60219430-10.0

Organism: Homo sapiens
Source: Enrichr library LINCS L1000 Chem Pert
Set type: genes differentially expressed after treatment with a drug or compound
Resource: https://clue.io/

Up-regulated or higher (83):
- PRNP (prion protein (Kanno blood group))
- PSORS1C2 (psoriasis susceptibility 1 candidate 2)
- ATRAID (all-trans retinoic acid induced differentiation factor)
- PGRMC1 (progesterone receptor membrane component 1)
- CROCCP3 (CROCC pseudogene 3)
- ATXN2L (ataxin 2 like)
- CYP51A1 (cytochrome P450 family 51 subfamily A member 1)
- PATJ (PATJ crumbs cell polarity complex component)
- FMO2 (flavin containing dimethylaniline monoxygenase 2)
- PTPRC (protein tyrosine phosphatase receptor type C)
- DYNC1LI2 (dynein cytoplasmic 1 light intermediate chain 2)
- PCMT1 (protein-L-isoaspartate (D-aspartate) O-methyltransferase)
- WWC2 (WW and C2 domain containing 2)
- DBI (diazepam binding inhibitor, acyl-CoA binding protein)
- C1orf35 (chromosome 1 open reading frame 35)
- PAF1 (PAF1 component of Paf1/RNA polymerase II complex)
- CCND2 (cyclin D2)
- SEC61A2 (SEC61 translocon subunit alpha 2)
- RENBP (renin binding protein)
- ITIH4 (inter-alpha-trypsin inhibitor heavy chain 4)
- ULK2 (unc-51 like autophagy activating kinase 2)
- ADGRV1 (adhesion G protein-coupled receptor V1)
- INPP5B (inositol polyphosphate-5-phosphatase B)
- FBXO11 (F-box protein 11)
- DCSTAMP (dendrocyte expressed seven transmembrane protein)
- FERMT2 (FERM domain containing kindlin 2)
- TJP1 (tight junction protein 1)
- CLDN3 (claudin 3)
- CIB2 (calcium and integrin binding family member 2)
- ALG12 (ALG12 alpha-1,6-mannosyltransferase)
- YRDC (yrdC N6-threonylcarbamoyltransferase domain containing)
- SPDL1 (spindle apparatus coiled-coil protein 1)
- DPT (dermatopontin)
- CAPRIN1 (cell cycle associated protein 1)
- DMWD (DM1 locus, WD repeat containing)
- SOX11 (SRY-box transcription factor 11)
- COPS7B (COP9 signalosome subunit 7B)
- ZNF407 (zinc finger protein 407)
- C11orf58 (chromosome 11 open reading frame 58)
- WSB2 (WD repeat and SOCS box containing 2)
- CPN2 (carboxypeptidase N subunit 2)
- AP1S1 (adaptor related protein complex 1 subunit sigma 1)
- DIMT1 (DIM1 rRNA methyltransferase and ribosome maturation factor)
- PIP4K2A (phosphatidylinositol-5-phosphate 4-kinase type 2 alpha)
- KCNH4 (potassium voltage-gated channel subfamily H member 4)
- NOP14-AS1 (NOP14 antisense RNA 1)
- FASTKD1 (FASTK mitochondrial RNA regulator 1)
- PRKX (protein kinase cAMP-dependent X-linked catalytic subunit)
- PRKCI (protein kinase C iota)
- CDC42 (cell division cycle 42)
- ALDH6A1 (aldehyde dehydrogenase 6 family member A1)
- CNPPD1 (cyclin Pas1/PHO80 domain containing 1)
- EPOR (erythropoietin receptor)
- ACKR4 (atypical chemokine receptor 4)
- SNTB2 (syntrophin beta 2)
- ARHGDIA (Rho GDP dissociation inhibitor alpha)
- ORC1 (origin recognition complex subunit 1)
- NEU2 (neuraminidase 2)
- HSPG2 (heparan sulfate proteoglycan 2)
- DNAH3 (dynein axonemal heavy chain 3)
- KCNJ12 (potassium inwardly rectifying channel subfamily J member 12)
- TAPBPL (TAP binding protein like)
- CEP85 (centrosomal protein 85)
- AFF1 (ALF transcription elongation factor 1)
- GINS3 (GINS complex subunit 3)
- IPO9 (importin 9)
- DENR (density regulated re-initiation and release factor)
- ARIH1 (ariadne RBR E3 ubiquitin protein ligase 1)
- IFNW1 (interferon omega 1)
- VIPAS39 (VPS33B interacting protein, apical-basolateral polarity regulator, spe-39 homolog)
- WNT7A (Wnt family member 7A)
- HAVCR1 (hepatitis A virus cellular receptor 1)
- IFRD1 (interferon related developmental regulator 1)
- BAIAP2 (BAR/IMD domain containing adaptor protein 2)
- CLN8 (CLN8 transmembrane ER and ERGIC protein)
- COPZ1 (coat protein complex I subunit zeta 1)
- NCK2 (NCK adaptor protein 2)
- TCP11L1 (t-complex 11 like 1)
- DTNA (dystrobrevin alpha)
- ITCH (itchy E3 ubiquitin protein ligase)
- SYNRG (synergin gamma)
- LAMP2 (lysosome associated membrane protein 2)
- CLOCK (clock circadian regulator)

Down-regulated or lower (48):
ADGRB3, AGK, AKAP9, ALDOB, AMZ2, ANKRD12, AP1M2, APOC4, APOD, ARHGEF40, ASF1A, ASGR2, ASH1L, ATXN7L1, B4GALT7, BOLA1, BRCA2, CAB39, CASKIN2, CCHCR1, CD81, CDHR1, CLN3, COL8A1, DDX27,
DHRS2, DNAH9, DNASE1L1, EP300, FAM120A, FAM215A, FLOT1, FOXG1, GNL3L, GNPDA1, GSTZ1, HADHA, PPP1R16B, PSMC6, PSMD2, PVRIG, RAB27A, RPAP1, TIAM1, TRPV6, TSPAN4, ZNF821, ZNF862
